Set: PRKAB2
Species: Homo sapiens
Database: Harmonizome dataset CM4AI KOLF21J CRISPRi Gene Perturbation Atlas
Description: protein kinase, AMP-activated, beta 2 non-catalytic subunit. The protein encoded by this gene is a regulatory subunit of the AMP-activated protein kinase (AMPK). AMPK is a heterotrimer consisting of an alpha catalytic subunit, and non-catalytic beta and gamma subunits. AMPK is an important energy-sensing enzyme that monitors cellular energy status. In response to cellular metabolic stresses, AMPK is activated, and thus phosphorylates and inactivates acetyl-CoA carboxylase (ACC) and beta-hydroxy beta-methylglutaryl-CoA reductase (HMGCR), key enzymes involved in regulating de novo biosynthesis of fatty acid and cholesterol. This subunit may be a positive regulator of AMPK activity. It is highly expressed in skeletal muscle and thus may have tissue-specific roles. Multiple alternatively spliced transcript variants have been found for this gene. [provided by RefSeq, Jul 2013] (NCBI Entrez Gene Database, 5565)
Set type: gene perturbation
Association: gene-gene perturbation associations by differential expression of gene A following perturbation of gene B
Measurement: gene expression by RNA-seq

Increased expression (194):
INHBC, SPACDR, R3HDML, ZIM2, GPD1, SIGLEC15, ZBED6, CXorf65, WDR87, ZNF467, MEP1B, CCDC17, LHX5, OOSP4B, SPMIP10, CRYBB3, MYMK, LAMB4, MAJIN, MPP4, PEAR1, TMEM176A, CYP2E1, GRXCR2, CDRT15,
ENTHD1, SLC26A4, THEMIS, PRR4, USP26, FGD2, GJA3, AIPL1, OSR2, LBX2, KRT77, KCNE4, ZAP70, B3GALNT1, NOTUM, ADAMTSL5, TRPV5, TNIP3, TYRP1, HSD3B2, UCP1, GJB4, SKOR1, SOWAHB, SCGB3A1,
SBK3, ERVMER34-1, RAB34, ADRB3, SLC2A2, C20orf202, LTB4R2, OTOF, EIF2S3B, ALPG, G6PC1, H2BW1, H2AC1, ARMH2, SMIM35, CIMAP1B, CIMIP2A, SPMIP11, GPR37L1, IL16, ZAR1L, PRKAG3, DDX43, ATP13A5, LIPJ,
OR5H6, SLFN14, PANX3, OLAH, CBLN3, TBX5, SLC12A3, PIWIL1, CDKN2C, GSC, C7, ZYX, CIMIP2B, FTSJ1, GALNTL5, SV2C, ARR3, HHLA2, MKRN3, CAMK2B, TPSB2, MAMLD1, TLR10, OPRK1, OR56A4,
KIF4B, ZNF679, TSPAN32, SPRN, GNG8, HS3ST6, CABP5, GAB4, C2CD4A, LMOD3, DLX3, CTSF, C1orf105, ESPNL, IL25, ETV3L, SLC17A2, GOLGA8N, SYNGR4, FCRL2, P2RX6, P2RX3, C20orf144, SST, C8G,
TAAR2, ZC3H12B, TPPP3, C9orf50, MLC1, GCM1, ABCD2, TMEM88, KIF17, PXT1, RBP4, MOS, NPR3, TMEM184A, LRRC74A, IL18R1, ACAD10, FAM25C, CMPK2, POTEE, PRSS21, TMEM50B, EPHA8, RNF112, PVALEF,
TENT2, ADAMTS17, USP25, LEMD1, NPM2, TAS2R19, C2orf78, DEPDC1, SLC7A8, MPP2, PPP1R14C, SNX15, NAGLU, ZBBX, KCNJ3, MCCC2, E2F4, THRB, ARMCX2, CBLL1, DVL3, ZNF839, CPSF6, MAP2K5-DT, POMT1,
URM1, SIRT4, NRXN3, OGG1, SCN8A, KBTBD4, CNN3, HTR1A, CCDC68, HHAT, MYL5, TNFRSF8, CHD8, DCAF12L1, FBXO42, CYP4V2, TANC2, OPRD1, SETD4

Decreased expression (89):
- EVI2B (ecotropic viral integration site 2B)
- CTF1 (cardiotrophin 1)
- RGN (regucalcin)
- ANPEP (alanyl aminopeptidase, membrane)
- GPR146 (G protein-coupled receptor 146)
- LGALS7B (galectin 7B)
- USH1G (USH1 protein network component sans)
- SCGB1A1 (secretoglobin family 1A member 1)
- MPZL2 (myelin protein zero like 2)
- XPNPEP2 (X-prolyl aminopeptidase 2)
- ULBP3 (UL16 binding protein 3)
- C10orf67 (chromosome 10 open reading frame 67)
- FOXA2 (forkhead box A2)
- TSHZ1 (teashirt zinc finger homeobox 1)
- SULT6B1 (sulfotransferase family 6B member 1)
- RAPSN (receptor associated protein of the synapse)
- RNF17 (ring finger protein 17)
- MEIG1 (meiosis/spermiogenesis associated 1)
- PITX2 (paired like homeodomain 2)
- P2RY2 (purinergic receptor P2Y2)
- ASCL2 (achaete-scute family bHLH transcription factor 2)
- MIA (MIA SH3 domain containing)
- RSRP1 (arginine and serine rich protein 1)
- SLC45A1 (solute carrier family 45 member 1)
- FBXO40 (F-box protein 40)
- TERB1 (telomere repeat binding bouquet formation protein 1)
- FYB2 (FYN binding protein 2)
- PRTN3 (proteinase 3)
- DPH1 (diphthamide biosynthesis 1)
- OTP (orthopedia homeobox)
- MEPE (matrix extracellular phosphoglycoprotein)
- CCDC9B (coiled-coil domain containing 9B)
- UNC5A (unc-5 netrin receptor A)
- CHRAC1 (chromatin accessibility complex subunit 1)
- CDKN2A (cyclin dependent kinase inhibitor 2A)
- CYSLTR1 (cysteinyl leukotriene receptor 1)
- C1QL2 (complement C1q like 2)
- WDR49 (WD repeat domain 49)
- ADGRB1 (adhesion G protein-coupled receptor B1)
- SFPQ (splicing factor proline and glutamine rich)
- FBP2 (fructose-bisphosphatase 2)
- KIAA1671 (KIAA1671)
- LYG1 (lysozyme g1)
- PPP4R4 (protein phosphatase 4 regulatory subunit 4)
- CATSPERQ (catsper channel auxiliary subunit theta)
- THEMIS2 (thymocyte selection associated family member 2)
- PYROXD2 (pyridine nucleotide-disulphide oxidoreductase domain 2)
- CLCN2 (chloride voltage-gated channel 2)
- LRRC47 (leucine rich repeat containing 47)
- PPARGC1B (PPARG coactivator 1 beta)
- NCBP2AS2 (NCBP2 antisense 2 (head to head))
- MNMIP1 (manchette microtubule inner protein 1)
- ESYT1 (extended synaptotagmin 1)
- HTRA3 (HtrA serine peptidase 3)
- C16orf96 (chromosome 16 open reading frame 96)
- TUBA8 (tubulin alpha 8)
- ACTA1 (actin alpha 1, skeletal muscle)
- KXD1 (KxDL motif containing 1)
- ABCC5 (ATP binding cassette subfamily C member 5)
- RAB4A (RAB4A, member RAS oncogene family)
- APBB2 (amyloid beta precursor protein binding family B member 2)
- CD276 (CD276 molecule)
- ATP6V1H (ATPase H+ transporting V1 subunit H)
- MYL9 (myosin light chain 9)
- BRAP (BRCA1 associated protein)
- C4orf51 (chromosome 4 open reading frame 51)
- SVEP1 (sushi, von Willebrand factor type A, EGF and pentraxin domain containing 1)
- NUDT4B (nudix hydrolase 4B)
- PHB1 (prohibitin 1)
- CHMP1A (charged multivesicular body protein 1A)
- ZNF513 (zinc finger protein 513)
- NDUFB6 (NADH:ubiquinone oxidoreductase subunit B6)
- KLF5 (KLF transcription factor 5)
- SLC14A2 (solute carrier family 14 member 2)
- CASP3 (caspase 3)
- METRN (meteorin, glial cell differentiation regulator)
- ZDHHC9 (zDHHC palmitoyltransferase 9)
- RNPS1 (RNA binding protein with serine rich domain 1)
- PGAP3 (post-GPI attachment to proteins phospholipase 3)
- COPS7B (COP9 signalosome subunit 7B)
- HAGHL (hydroxyacylglutathione hydrolase like)
- NRCAM (neuronal cell adhesion molecule)
- MYORG (myogenesis regulating glycosidase)
- CHCHD1 (coiled-coil-helix-coiled-coil-helix domain containing 1)
- RSPH1 (radial spoke head component 1)
- SRPRB (SRP receptor subunit beta)
- SLC8A3 (solute carrier family 8 member A3)
- NT5DC3 (5'-nucleotidase domain containing 3)
- DBNL (drebrin like)
